Organism: Rattus norvegicus
Source: Enrichr library DrugMatrix
Set type: genes differentially expressed in rat or human cells and tissues after a compound
Resource: https://ntp.niehs.nih.gov/drugmatrix/

Up-regulated or higher (260):
Acadl, Acp5, Acy1, Adap2, Add3, Adh1c, Afg1l, Akr7a3, Alad, Ankrd37, Ap2m1, Apcs, Araf, Arl2, As3mt, Asic3, Aspa, Atf3, Atp5f1c, Atp5mc3, Atp5mf, Atp5po, Atp6v0e2, Atp6v1f, Atp6v1h,
Bag3, Bri3, Btg2, C1qb, C7h8orf82, Calml4, Ccdc22, Ccn2, Cd63, Cd74, Cebpd, Ces1e, Cfl1, Chchd3, Chpt1, Churc1, Cisd1, Cisd3, Cltc, Cltrn, Cnn3, Col4a1, Cotl1, Cox5a, Creld2,
Crem, Crtap, Cryz, Ctsl, Cuta, Cux1-ps1, Cxcl10, Cyp4f6, Dcxr, Depp1, Dgkg, Dhrs3, Dlc1, Dnpep, Dnttip2, Dpp4, Dus1l, Dusp5, Eci3, Ehd1, Ehd4, Eif2s2, Enpep, Eps8, Etfb,
Etnk1, Ets2, Ezr, Fam107b, Fbp1, Fcgrt, Flna, Folr1, Fos, Fth1, Fuca1, G0s2, Gabarap, Galm, Galnt11, Galnt2, Gc, Gem, Glod5, Grhpr, Gss, Gucy1b2, Haao, Hadh, Hao2,
Hdac6, Hdip1, Herpud1, Hif1a, Hnrnpm, Hspa8, Ibsp, Id2, Ier2, Ifrd1, Igsf11, Irak1, Isg20l1, Itpa, Jade1, Jun, Kcnt1, Kgd4, Klf6, Klf9, Klk1b3, Kmo, Kmt2b, L3hypdh, Lmcd1,
Lrp2, Lrpprc, Ltap1, Lypla1, Mag, Manf, Mapk6, Mat2b, Mcrip2, Mdh2, Med20, Memo1, Mgp, Mif, Mmp11, Mpc1, Mpst, Mrpl15, Mrps16, Msrb1, Mtarc2, Mtx2, Nat8f3, Ndel1, Ndufa3,
Ndufb7, Ndufb8, Ndufs2, Nifk, Nipsnap1, Nlgn2, Nme2, Nme3, Nr1h4, Nt5e, Ntmt1, Osgin1, Pacc1, Pah, Palm2akap2, Papss1, Park7, Pck1, Pdcd2, Per1, Pgam1, Pkp2, Plcg1, Pmpca, Prelid1,
Prodh2, Prss8, Psat1, Psmd11, Psme1, Ptcd3, Ptgds, PTHR1, Ptpn6, Pts, Pttg1ip, Pyroxd2, Rab11fip5, Rbbp7, Rbp1, RGD1561181, RGD1564906, Rhoc, Rin2, Ripk4, Rnps1, Rpl29, Rpl32, Rpl6, Rps17,
Rps3a, Rps8, Rrp1, RT1-DMb, Scnm1, Sdhb, Sdhd, Selenoh, Sert1, Sertad1, Shmt2, Sik1, Slc19a1, Slc22a18, Slc25a10, Slc25a25, Slc25a30, Slc37a4, Slc4a4, Smad5, Smndc1, Snx5, Sod1, Son, Sorbs1,
Sppl2a, Src, Stard7, Stk10, Stmp1, Stradb, Stt3b, Stx5, Stx7, Sult1c2a, Tagln2, Tgoln2, Timm13, Tmed9, Tmem150a, Tmem252, Tmem256, Tmem50a, Tmem51, Tmlhe, Tob2, Trappc6a, Txnip, Ufsp2, Ugdh,
Umod, Uqcc2, Uqcrh, Usp2, Utp3, Vdac3, Vmp1, Wapl, Zfp354a, Zfp36

Down-regulated or lower (340):
Abhd14b, Acaa1b, Acaa2, Acadm, Acadvl, Acsl3, Acsl4, Acss2, Acta2, Actl6a, Adam15, Adi1, Agrn, Agxt2, Ahcy, Aifm1, Ak3, Ak4, Akr1a1, Akr1b1, Aldh3a2, Aldh6a1, Anp32e, Anpep, Anxa1,
Anxa5, Arf4, Arl1, Arl8b, Aspg, Atp1b1, Atp1b3, Atp5f1d, Atp5mc1, Atp6ap2, Atp6v1c1, Azi2, Bcap31, Bckdhb, Bcr, Bdh2, Bex3, Bkgd, Bles03, Bmal1, Bnip3l, Bpnt1, Bsg, Btbd1, Bzw1,
C13h1orf115, C13h1orf116, Calm3, Cand1, Canx, Capg, Card19, Ccdc47, Ccng1, Ccni, Cdc42, Cdh1, Cela1, Cert1, Ces1c, Cggbp1, Chmp5, Clcnka, Cln6, Cndp1, Coa5, Col18a1, Commd8, Copa, Copb2,
Cops4, Cops9, Cox7a2l, Cox7b, Cryab, Cstb, Ctbp1, Ctdsp1, Cth, Ctnnal1, Ctsh, Cx3cl1, Cxxc5, Cyb5a, Cycs, Cyp2e1, Dao, Dcn, Dctn5, Ddc, Ddx27, Decr1, Dhrs1, Dpys, Dusp7,
Echs1, Eef1b2, Egf, Ehhadh, Eif5, Emc10, Epcam, Ermp1, Fahd1, Fam120a, Fbln5, Fbxw11, Fbxw5, Fmc1, Fst, Fundc1, Fuom, Fxyd2, Gamt, Gars1, Gatm, Gclc, Gclm, Gdi2, Get4,
Ggh, Glul, Gnb1, Gpx3, Grem1, Grpel1, Gsta2, Gsta3, Gstp1, H1f0, Hcfc1r1, Hexa, Hipk1, Hk1, Hmga2, Hmgn1, Hmgn3, Hprt1, Hrg, Hsd11b2, Hspa5, Hspe1, Iah1, Igfbp5, Insig2,
Ints14, Isyna1, Itm2c, Ivd, Jagn1, Kank1, Kansl2, Kcna2, Khk, Kifbp, Kifc1, Krt7, L1cam, Lamp1, Lamtor2, Larp4b, Ldha, Ldhal1, Lgals3bp, LOC302085, LOC685548, Lrpap1, Ltbp4, Maf1, Mal2,
Man2c1, Manba, Map4k3, Mccc1, Mecom, Mesd, Mgst1, Mpnd, Mrpl10, Mrpl28, Mrpl32, Mrpl42, Mrps12, Msmo1, Mterf4, Mxd4, Myh9, Ndrg1, Ndufa5, Ndufb10, Ndufb5, Ndufv2, Nedd4, Nedd8, Nid2,
Nme1, Npm1, Nrep, Nsun2, Nudt4, Nupr1, Odc1, Oplah, P4hb, Pabir1, Pbld1, Pccb, Pdia3, Pecr, Pfdn5, Pgcka1, Phb2, Plau, Plbd2, Plekha1, Plod2, Plpp2, Pmvk, Pole4, Polr1h,
Ppa1, Ppp1cb, Ppp1cc, Ppp1r1a, Prdx2, Prp2, Prps1, Psma1, Psmb3, Psph, Pth2r, Ptprj, Ptpro, Pxmp2, Pxmp4, Rab17, Rab5if, Rack1, Rarres2, Rbm39, Retsat, Rida, Rmnd5a, Rnf10, Rnf5,
Rnpep, Rpl10, Rpl10a, Rpl12, Rpl23, Rpl39, Rps11, Rps15, Rps19, Rps6, Rrm1, Rtl8a, S100a1, S100a16, S100a4, Samm50, Sccpdh, Scoc, Sec11a, Sec22b, Selenof, Selenop, Septin4, Serbp1, Sf3b2,
Sft2d1, Sft2d2, Slc17a5, Slc22a1, Slc22a2, Slc25a3, Slc27a2, Slc31a2, Slc38a2, Slc3a1, Slc48a1, Slc6a12, Slc7a12, Smpd1, Snn, Sostdc1, Sparc, Spon1, Spp1, Srsf11, Srsf5, St3gal6, Suclg1, Dst, Tacstd2,
Tagln, Taldo1, Tardbp, Tbca, Tcp1, Tff3, Thada, Timm21, Tle2, Tm9sf2, Tmed2, Tmem14c, Tmem176a, Tmem222, Tmem50b, Tmem80, Tmpo, Tnfsf12, Tns1, Tpm4, Tprg1l, Tram1, Trappc2, Trir, Tspan3,
Tst, Ttc1, Tubb4b, Ube2z, Ubl3, UGT1A6, Upb1, Uso1, Usp5, Vdac2, Washc3, Wbp2, Wfdc2, Wls, Xylb

Gene set: Emetine-1 mg/kg in Saline-Rat-Kidney-3d
